LJP006 BT20 3H-afatinib-0.37
Homo sapiens, Enrichr library LINCS L1000 Chem Pert

Set type: genes differentially expressed after treatment with a drug or compound
Resource: https://clue.io/

Up-regulated or higher (14):
- PAPSS2 (3'-phosphoadenosine 5'-phosphosulfate synthase 2)
- TWIST1 (twist family bHLH transcription factor 1)
- CLGN (calmegin)
- KDM3A (lysine demethylase 3A)
- SPON1 (spondin 1)
- RFX5 (regulatory factor X5)
- RASGRP1 (RAS guanyl releasing protein 1)
- CDH2 (cadherin 2)
- MELK (maternal embryonic leucine zipper kinase)
- TMT1A (thiol methyltransferase 1A)
- WNT5A (Wnt family member 5A)
- BCHE (butyrylcholinesterase)
- GATM (glycine amidinotransferase)
- AMDHD2 (amidohydrolase domain containing 2)

Down-regulated or lower (30):
- ADRB2 (adrenoceptor beta 2)
- AREG (amphiregulin)
- ASPN (asporin)
- BTG2 (BTG anti-proliferation factor 2)
- CD163 (CD163 molecule)
- CD24 (CD24 molecule)
- CXCL14 (C-X-C motif chemokine ligand 14)
- DUSP4 (dual specificity phosphatase 4)
- EGR2 (early growth response 2)
- EMP1 (epithelial membrane protein 1)
- EREG (epiregulin)
- FN1 (fibronectin 1)
- FOSL1 (FOS like 1, AP-1 transcription factor subunit)
- GDF15 (growth differentiation factor 15)
- JAG1 (jagged canonical Notch ligand 1)
- LXN (latexin)
- MAFF (MAF bZIP transcription factor F)
- MGP (matrix Gla protein)
- MYC (MYC proto-oncogene, bHLH transcription factor)
- NR4A2 (nuclear receptor subfamily 4 group A member 2)
- NRN1 (neuritin 1)
- PECAM1 (platelet and endothelial cell adhesion molecule 1)
- PFDN4 (prefoldin subunit 4)
- PHLDA1 (pleckstrin homology like domain family A member 1)
- PRSS3 (serine protease 3)
- RPS4Y1 (ribosomal protein S4 Y-linked 1)
- THBS1 (thrombospondin 1)
- TIPARP (TCDD inducible poly(ADP-ribose) polymerase)
- TM4SF1 (transmembrane 4 L six family member 1)
- UAP1 (UDP-N-acetylglucosamine pyrophosphorylase 1)
